# INTS15

Organism: Homo sapiens
Source: CM4AI KOLF21J CRISPRi Gene Perturbation Atlas, Harmonizome

Up-regulated genes (280):
FLRT3, GNGT2, LCN15, AP1S2, TMTC1, MEIS2, RIPK4, KLK3, GBA3, HSF2BP, DHRS11, AMIGO1, EXTL1, CHRNB2, NECAB2, TRIM31, ANP32E, R3HDML, ODAPH, ARMCX5-GPRASP2, PLA2G2C, GPR6, ALOX15B, DYRK3, CYP2F1,
C8orf48, PNLIPRP2, BAALC, ZNF223, CYP26A1, PDE6C, LONP1, C6orf58, CAMK1D, PPFIA2, SPON2, IGDCC4, CACNG8, ADRB3, EVPLL, PDCD6, PLB1, TCERG1, ROBO2, CCDC194, ZBTB32, CLDN9, DLG2, ZNF888, CRYGB,
ROBO4, GBA1, SYCP1, WNT9B, TENT5D, PRKG1, MYO1A, APBB1IP, OR10A6, HSD3B7, RHCE, MOG, NPIPA8, GSTM5, IL1B, JUNB, TEX36, CYP2C8, TRIM4, CACNA1I, PDE7A, KANK1, ANK1, ADAD2, PRODH2,
CPLX1, CBFA2T3, NPAP1, H3C4, ADGRG1, MT1E, GNG8, CFHR3, CDK20, FOSL2, CRTC3, PPP4R3A, C9, LRRC32, PKNOX1, EFHD1, HS3ST6, GFRAL, LMO3, UGT1A8, PIK3R6, MS4A4A, MYPN, PLCZ1, IL17REL,
SLC25A1, TCF3, MMP28, GPRASP3, SLC12A1, ERAP2, PCDHGB2, RAB27B, AMER1, OR10AG1, SH2D4B, ZNF804A, PMCH, GTF2F2, CHAD, BCL2A1, CASP4, CRABP1, CCDC154, SLC67A2, TH, ADAMTS2, SGSM2, CASD1, HAMP,
UPK3BL2, DAGLA, KCNB2, WIF1, NXPH3, TUG1, TBX10, ZSCAN4, OOSP1, MPIG6B, NFILZ, HHATL, COL3A1, ACADL, PCDHA13, COX20, NUPR1, RBBP9, ERICH6B, COX8C, SOX30, DNAI7, TENT5C, HES3, SEMA6D,
IGFL3, GALR1, DEPDC1, FXR2, TNS4, AHSP, HPR, RAD54L2, IFT172, BMPR1B, PYCARD, IFI35, FBXL8, LRRC4, TSPYL2, NPIPB9, CTRL, NPBWR1, CYP4F12, RXFP2, CDRT15L2, PLCXD3, APOB, PAGE2B, RPA4,
CAPN9, PCDHA5, NACC1, C11orf87, LINGO2, NPPA, XKR4, GOLGA3, ITGAD, HLCS, HSPB9, PADI3, NUDCD1, BTG4, TBCC, RILP, GPR146, LDLR, FOXO3, ERRFI1, CLEC19A, CCDC87, TMEM243, C2orf72, AOX1,
CPVL, GDF3, ACY3, ZNF878, CYP2A6, CLEC4C, SNTB1, MYT1L, CLDN14, KCNA7, SALL1, GRIA1, VAMP1, RPL3L, QRFP, OLR1, AURKB, FAM153A, STRC, ZNF441, ARMH2, CLEC6A, HIPK4, DCLK1, CD8A,
ENTPD3, TUNAR, RAB11FIP3, NLRP6, MYO7A, IRX5, SSTR5, RTL9, PLA2G4D, MUC15, PREX2, C11orf97, ZNF774, ADRA1D, AIPL1, ISL1, GRAP2, SERPINA5, TTC22, HIGD1C, ATRX, H4C15, DDC, SHE, NPRL2,
SMPD1, TMEM221, RAI2, IL11, GNAT2, SERPINA10, KIR2DL3, NTRK2, AP4B1, MAP1LC3C, GASK1B, PCDHB1, AQP3, FAM209B, ELFN2, PCDHGA7, MRPL20, ESR1, PAGE4, CNIH3, ZNF662, ADTRP, MLN, PIK3C2G, SH3RF2,
NSA2, BUB3, SYNGR4, NHLRC1, SFTPD
